LJP009 A549 24H-KIN001-127-3.33
Homo sapiens, Enrichr library LINCS L1000 Chem Pert

Set type: genes differentially expressed after treatment with a drug or compound
Resource: https://clue.io/

Up-regulated or higher (2):
- SERPINB2 (serpin family B member 2)
- EGR3 (early growth response 3)

Down-regulated or lower (4):
- COL9A3 (collagen type IX alpha 3 chain)
- CLDN10 (claudin 10)
- NTRK2 (neurotrophic receptor tyrosine kinase 2)
- SERPINA1 (serpin family A member 1)
